Organism: Homo sapiens
Source: Enrichr library LINCS L1000 Chem Pert
Set type: genes differentially expressed after treatment with a drug or compound
Resource: https://clue.io/

Up-regulated or higher (105):
- ADAM28 (ADAM metallopeptidase domain 28)
- ADH5 (alcohol dehydrogenase 5 (class III), chi polypeptide)
- ADO (2-aminoethanethiol dioxygenase)
- AFF1 (ALF transcription elongation factor 1)
- AK2 (adenylate kinase 2)
- AKIRIN2-AS1
- ALDH1L1 (aldehyde dehydrogenase 1 family member L1)
- ANKRA2 (ankyrin repeat family A member 2)
- APEH (acylaminoacyl-peptide hydrolase)
- APOBEC3G (apolipoprotein B mRNA editing enzyme catalytic subunit 3G)
- APOE (apolipoprotein E)
- ASRGL1 (asparaginase and isoaspartyl peptidase 1)
- ATF1 (activating transcription factor 1)
- ATG5 (autophagy related 5)
- ATP5MG (ATP synthase membrane subunit g)
- ATP6V0E1 (ATPase H+ transporting V0 subunit e1)
- BLK (BLK proto-oncogene, Src family tyrosine kinase)
- C10orf95 (chromosome 10 open reading frame 95)
- C1orf159 (chromosome 1 open reading frame 159)
- C1QA (complement C1q A chain)
- C2CD5 (C2 calcium dependent domain containing 5)
- C5 (complement C5)
- CA14 (carbonic anhydrase 14)
- CA4 (carbonic anhydrase 4)
- CACNB2 (calcium voltage-gated channel auxiliary subunit beta 2)
- CACNG4 (calcium voltage-gated channel auxiliary subunit gamma 4)
- CACNG5 (calcium voltage-gated channel auxiliary subunit gamma 5)
- CALM1 (calmodulin 1)
- CAPN6 (calpain 6)
- CAPN9 (calpain 9)
- CASC3 (CASC3 exon junction complex subunit)
- CASP10 (caspase 10)
- CAV1 (caveolin 1)
- CCL17 (C-C motif chemokine ligand 17)
- CCL25 (C-C motif chemokine ligand 25)
- CCND1 (cyclin D1)
- CCND2 (cyclin D2)
- CEBPD (CCAAT enhancer binding protein delta)
- CGREF1 (cell growth regulator with EF-hand domain 1)
- CHRNA9 (cholinergic receptor nicotinic alpha 9 subunit)
- CHRNG (cholinergic receptor nicotinic gamma subunit)
- CLCNKB (chloride voltage-gated channel Kb)
- CLDN14 (claudin 14)
- CLN5 (CLN5 lysosomal BMP synthase)
- COPS7A (COP9 signalosome subunit 7A)
- CRY2 (cryptochrome circadian regulator 2)
- CYP2R1 (cytochrome P450 family 2 subfamily R member 1)
- DCAF6 (DDB1 and CUL4 associated factor 6)
- DEFB1 (defensin beta 1)
- DENR (density regulated re-initiation and release factor)
- DHX9 (DExH-box helicase 9)
- DICER1 (dicer 1, ribonuclease III)
- DLEC1 (DLEC1 cilia and flagella associated protein)
- DLGAP4 (DLG associated protein 4)
- DNAH3 (dynein axonemal heavy chain 3)
- DNMT3L (DNA methyltransferase 3 like)
- DUSP22 (dual specificity phosphatase 22)
- DYRK2 (dual specificity tyrosine phosphorylation regulated kinase 2)
- EDEM3 (ER degradation enhancing alpha-mannosidase like protein 3)
- ENTREP3 (endosomal transmembrane epsin interactor 3)
- ERG (ETS transcription factor ERG)
- ERVMER34-1 (endogenous retrovirus group MER34 member 1, envelope)
- ESD (esterase D)
- ESR1 (estrogen receptor 1)
- ETV2 (ETS variant transcription factor 2)
- FRMPD4 (FERM and PDZ domain containing 4)
- GAPDH (glyceraldehyde-3-phosphate dehydrogenase)
- GRIK1 (glutamate ionotropic receptor kainate type subunit 1)
- GSTM1 (glutathione S-transferase mu 1)
- HDAC6 (histone deacetylase 6)
- HDGFL3 (HDGF like 3)
- HEMK1 (HemK methyltransferase 1, mitochondrial release factors N(5)-glutamine)
- HNRNPH3 (heterogeneous nuclear ribonucleoprotein H3)
- HOMER2 (homer scaffold protein 2)
- HSD17B11 (hydroxysteroid 17-beta dehydrogenase 11)
- IGHM (immunoglobulin heavy constant mu)
- IMP4 (IMP U3 small nucleolar ribonucleoprotein 4)
- ITGAV (integrin subunit alpha V)
- LINC03124 (long independently transcribed non-coding RNA 3124)
- MAIP1 (matrix AAA peptidase interacting protein 1)
- MARK1 (microtubule affinity regulating kinase 1)
- MNAT1 (MNAT1 component of CDK activating kinase)
- MTMR2 (myotubularin related protein 2)
- NOSIP (nitric oxide synthase interacting protein)
- NVL (nuclear VCP like)
- OXSM (3-oxoacyl-ACP synthase, mitochondrial)
- PKIG (cAMP-dependent protein kinase inhibitor gamma)
- PPARG (peroxisome proliferator activated receptor gamma)
- PRKAG2 (protein kinase AMP-activated non-catalytic subunit gamma 2)
- RAD50 (RAD50 double strand break repair protein)
- RETREG2 (reticulophagy regulator family member 2)
- RSU1 (Ras suppressor protein 1)
- SHC1 (SHC adaptor protein 1)
- SIGLEC7 (sialic acid binding Ig like lectin 7)
- SLC27A3 (solute carrier family 27 member 3)
- SMARCA4 (SWI/SNF related BAF chromatin remodeling complex subunit ATPase 4)
- SNHG20 (small nucleolar RNA host gene 20)
- TAF1A (TATA-box binding protein associated factor, RNA polymerase I subunit A)
- TCP11L1 (t-complex 11 like 1)
- TRIM13 (tripartite motif containing 13)
- VAV3 (vav guanine nucleotide exchange factor 3)
- VWA7 (von Willebrand factor A domain containing 7)
- XK (X-linked Kx blood group antigen, Kell and VPS13A binding protein)
- ZNF148 (zinc finger protein 148)
- ZNF451 (zinc finger protein 451)

Down-regulated or lower (87):
CLK2, TIMM9, ALOX12, GABRG2, WEE1, HMGCS1, GNA11, LINC01565, ALOX12B, NPC1, AIF1, GABRE, ADAM5, CA5B, ADRB1, ASTN1, COBLL1, GMFB, ABHD2, DPY19L2P2, ANKHD1, DRC4, APBA2, PAFAH1B3, ANXA11,
NRCAM, GNAS, DICER1, TBX19, GUCY1A2, FOLH1, CPEB1, TRIM2, ADAP1, CPNE6, CLK4, CD24, EIF4EBP1, COX5B, FBN1, CPE, CDK16, PRKACA, CTTN, GPX7, DPP6, GABPB1, CCNK, HLA-DMA, GART,
ALDH18A1, JADE2, ASAP2, CDC6, EED, EDNRA, LINC00652, H2AC4, CHRNA4, GIP, ARF1, COL4A6, QTMAN, DDO, SMNDC1, NRAS, GRAMD4, CALML4, ANKLE2, SINHCAF, CYP1A1, CCPG1, GH1, GAD1, ARL1,
H2AC6, BMP1, IKBKE, LAMP5, PTPRK, GP9, HGFAC, C5orf15, FXYD3, B4GALT4, CLDN11, COMT

Gene set: CPC006 PC3 24H-atorvastatin-10.0
